Organism: Rattus norvegicus
Source: Enrichr library TG GATES 2020
Set type: genes differentially expressed in rat or human cells and tissues after a compound
Resource: https://toxico.nibiohn.go.jp/english/

Genes (94):
Cd63, Mga, Tnfrsf9, Iglc1, Nudt18, Spa17, Krt19, Adgrv1, LOC102553917, Hsd11b2, Pts, Dio1, Alox15, Ehhadh, Tmt1b, Pdk4, Ms4a6a, Adh1c, Sybu, Igtp, Cwc25, Alas1, Serpina7, Smad7, LOC100911506,
LOC100911033, Inhba, Ier5, Lias, Krt10, Bmp8a, Rasgef1b, Lrig3, Bhlhe40, Dcn, Wfdc21, Lyplal1, Clybl, Ca1, Isg15, Nr0b2, Gsta3, Ccn2, Nfe2, Zfp354a, Slc44a4, Plin3, Phf19, Aspa, Usp18,
Obp3, Mx1, Noct, Chd1l, Trib1, Wipi1, Ccl21, Dglucy, Olr59, Mpg, Igfbp2, Aldh1a1, Stac3, Tfpi, Cds2, RT1-CE5, Dact1, Tstd1, Fabp5, Tsku, Hspb1, Tfrc, Rgs3, Mfsd2a, Aqp1,
Vnn1, Slc22a8, Apoa2, Fmo5, Proser2, Por, Adh7, ALDR5, Crybg2, Cyp26a1, Cd14, Irak1bp1, Pla2g2a, Nlk, Sephs1, Ddx60, Cwc22, Ugt2b34l1, C8h11orf71

Gene list: 28d DNP
